Gene set: LJP005 SKBR3 24H-WH-4-025-3.33
Species: Homo sapiens
Database: Enrichr library LINCS L1000 Chem Pert
Set type: genes differentially expressed after treatment with a drug or compound
Resource: https://clue.io/

Up-regulated or higher (52):
- EIF2S3 (eukaryotic translation initiation factor 2 subunit gamma)
- GPRC5B (G protein-coupled receptor class C group 5 member B)
- ANO1 (anoctamin 1)
- RBM47 (RNA binding motif protein 47)
- CREG1 (cellular repressor of E1A stimulated genes 1)
- TFRC (transferrin receptor)
- S100A7 (S100 calcium binding protein A7)
- SHTN1 (shootin 1)
- PSPH (phosphoserine phosphatase)
- MTA1 (metastasis associated 1)
- MAOB (monoamine oxidase B)
- SIRT3 (sirtuin 3)
- SLC26A3 (solute carrier family 26 member 3)
- ECI2 (enoyl-CoA delta isomerase 2)
- CA1 (carbonic anhydrase 1)
- SOX9 (SRY-box transcription factor 9)
- EIF5A (eukaryotic translation initiation factor 5A)
- NRN1 (neuritin 1)
- CCL18 (C-C motif chemokine ligand 18)
- AMDHD2 (amidohydrolase domain containing 2)
- FKBP11 (FKBP prolyl isomerase 11)
- DCLK1 (doublecortin like kinase 1)
- CBR3 (carbonyl reductase 3)
- CD24 (CD24 molecule)
- TCF4 (transcription factor 4)
- CHST15 (carbohydrate sulfotransferase 15)
- CA12 (carbonic anhydrase 12)
- TCF7L2 (transcription factor 7 like 2)
- KRT14 (keratin 14)
- GOLGA8A (golgin A8 family member A)
- IKZF1 (IKAROS family zinc finger 1)
- CTTN (cortactin)
- SOX11 (SRY-box transcription factor 11)
- SLC1A3 (solute carrier family 1 member 3)
- MYBPC1 (myosin binding protein C1)
- ASPH (aspartate beta-hydroxylase)
- ACTR2 (actin related protein 2)
- RAP1GAP (RAP1 GTPase activating protein)
- CYFIP1 (cytoplasmic FMR1 interacting protein 1)
- PLA2G7 (phospholipase A2 group VII)
- YWHAE (tyrosine 3-monooxygenase/tryptophan 5-monooxygenase activation protein epsilon)
- TPP1 (tripeptidyl peptidase 1)
- PDE4B (phosphodiesterase 4B)
- SLAMF7 (SLAM family member 7)
- TFF1 (trefoil factor 1)
- GPX1 (glutathione peroxidase 1)
- SUV39H1 (SUV39H1 histone lysine methyltransferase)
- MEF2C (myocyte enhancer factor 2C)
- FMOD (fibromodulin)
- CTSL (cathepsin L)
- ACOX2 (acyl-CoA oxidase 2)
- PGD (phosphogluconate dehydrogenase)

Down-regulated or lower (81):
- TGFBR2 (transforming growth factor beta receptor 2)
- CCN2 (cellular communication network factor 2)
- WNT5A (Wnt family member 5A)
- SLC38A2 (solute carrier family 38 member 2)
- TAGLN (transgelin)
- RPS4Y1 (ribosomal protein S4 Y-linked 1)
- DLC1 (DLC1 Rho GTPase activating protein)
- SDC2 (syndecan 2)
- NR2F2 (nuclear receptor subfamily 2 group F member 2)
- ALCAM (activated leukocyte cell adhesion molecule)
- BTG3 (BTG anti-proliferation factor 3)
- BAG3 (BAG cochaperone 3)
- AEBP1 (AE binding protein 1)
- HAL (histidine ammonia-lyase)
- CADM1 (cell adhesion molecule 1)
- GPX3 (glutathione peroxidase 3)
- AQP3 (aquaporin 3 (Gill blood group))
- ATF3 (activating transcription factor 3)
- TACSTD2 (tumor associated calcium signal transducer 2)
- G0S2 (G0/G1 switch 2)
- FOS (Fos proto-oncogene, AP-1 transcription factor subunit)
- SCGB1A1 (secretoglobin family 1A member 1)
- SLC34A2 (solute carrier family 34 member 2)
- TCIM (transcriptional and immune response regulator)
- EIF5A (eukaryotic translation initiation factor 5A)
- PLAU (plasminogen activator, urokinase)
- DDX3Y (DEAD-box helicase 3 Y-linked)
- BTG1 (BTG anti-proliferation factor 1)
- KYNU (kynureninase)
- CYP4B1 (cytochrome P450 family 4 subfamily B member 1)
- HOXB2 (homeobox B2)
- ACTA2 (actin alpha 2, smooth muscle)
- HOXC6 (homeobox C6)
- F3 (coagulation factor III, tissue factor)
- TNFRSF11B (TNF receptor superfamily member 11b)
- PLOD2 (procollagen-lysine,2-oxoglutarate 5-dioxygenase 2)
- NPTX2 (neuronal pentraxin 2)
- SNAP25 (synaptosome associated protein 25)
- PTGS1 (prostaglandin-endoperoxide synthase 1)
- TUBA4A (tubulin alpha 4a)
- CLIC5 (CLIC family member 5)
- H2BC8 (H2B clustered histone 8)
- TMEM47 (transmembrane protein 47)
- CDC42EP3 (CDC42 effector protein 3)
- ALOX5AP (arachidonate 5-lipoxygenase activating protein)
- ZBTB16 (zinc finger and BTB domain containing 16)
- NFATC3 (nuclear factor of activated T cells 3)
- MSLN (mesothelin)
- SLC19A2 (solute carrier family 19 member 2)
- ROBO1 (roundabout guidance receptor 1)
- SPINK1 (serine peptidase inhibitor Kazal type 1)
- CYFIP2 (cytoplasmic FMR1 interacting protein 2)
- CLDN1 (claudin 1)
- SPP1 (secreted phosphoprotein 1)
- LYPLA1 (lysophospholipase 1)
- FILIP1L (filamin A interacting protein 1 like)
- CCL2 (C-C motif chemokine ligand 2)
- IFT57 (intraflagellar transport 57)
- ST3GAL5 (ST3 beta-galactoside alpha-2,3-sialyltransferase 5)
- KDM5D (lysine demethylase 5D)
- PLLP (plasmolipin)
- GSTM3 (glutathione S-transferase mu 3)
- EDN1 (endothelin 1)
- EIF1AY (eukaryotic translation initiation factor 1A Y-linked)
- CXADR (CXADR cell adhesion molecule)
- CCN1 (cellular communication network factor 1)
- HP (haptoglobin)
- FOXC1 (forkhead box C1)
- MT1HL1 (metallothionein 1H like 1)
- CHN1 (chimerin 1)
- LYPD1 (LY6/PLAUR domain containing 1)
- GPX7 (glutathione peroxidase 7)
- MT1E (metallothionein 1E)
- IL1R1 (interleukin 1 receptor type 1)
- CXCL8 (C-X-C motif chemokine ligand 8)
- MMP10 (matrix metallopeptidase 10)
- TPM1 (tropomyosin 1)
- SERPINE1 (serpin family E member 1)
- C7 (complement C7)
- DNAJC12 (DnaJ heat shock protein family (Hsp40) member C12)
- MT1F (metallothionein 1F)
